Organism: Mus musculus
Source: Enrichr library TF Perturbations Followed by Expression
Set type: genes differentially expressed after knockdown, knockout, mutation or overexpression of the named gene
Resource: http://www.ncbi.nlm.nih.gov/geo/

Up-regulated or higher (206):
Prkdc, Harbi1, Ddit4, Tnrc6b, Ildr1, Klf10, Rsph4a, Mks1, Mrm1, Ttpa, Cxcl3, Calhm6, Arrdc3, Bcdin3d, Tph2, Gen1, Cradd, Lefty1, Shisa2, Sirt3, Lrrc34, Poli, Rab33a, Bnip3, Tfb1m,
Ciart, Trib3, Slc7a7, Zgrf1, Klhl10, Pygl, Trim63, Ly6g6e, Dars2, Armcx1, Chd7, Ano9, Fxyd6, Fnip2, Cox7a1, Srl, Myb, Smagp, Ddx4, Tet1, Ephx2, Ina, Hormad2, Slc8b1, Egln3,
Chac1, Myo5c, Camsap3, Ttc29, Fut9, Aldh5a1, Mid1, Aim2, Slc25a13, Pgbd5, Zmat4, Pla1a, Tex11, Tceanc, Amhr2, Lefty2, Mgarp, Pipox, Pld6, Txlnb, Slc27a2, Tfap2c, Stc2, Fgd5, Aasdh,
Primpol, Tex14, Srbd1, Hdac11, Orc5, Zic5, Acss1, Thumpd1, Cyb561, Gstt2, Wnk3, Zic2, Slc4a5, Il23a, Wfdc2, Apobec1, Liph, Parp16, Eno2, Rad51c, SIGLEC5, Slc16a3, Prtg, Dll1, Map7d2,
G0s2, Dmc1, Capsl, Ell3, Ccdc160, Cep72, Otx2, Aldh1b1, Ints3, Catsperd, Rtkn2, Zc3h8, Sall1, Klf2, Vpreb1a, ZNRD1ASP, Pdcl2, Firre, Miga1, Vwf, Mdc1, Mapk4, Pabir2, Patl2, Slc6a16,
Pitx2, Bbs10, Gpt2, Xkr5, Lrrc75a, Lef1, Aurkc, Pim2, Slc34a3, Zc3h6, Gldc, Icam1, Chchd5, Slc1a4, Mcf2, Mcm8, SOX2-OT, Irag2, Pcyox1l, Ndc80, Bcat2, Slc16a6, Nudt12, Kntc1, Prdm1,
Map2k6, Arrdc4, Lrrc2, Nceh1, Usp11, Dmrt1, Fgf21, Rln1, Zbtb8a, Trim13, Aire, Mael, Neurod1, Txnip, Prdm14, Gdf15, Kmt5c, Adgrd1, Kcnk1, Rad1, Rgs9bp, Zranb3, Alpl, Msrb2, Cnpy1,
Rlbp1, Mtfp1, Zmym6, Slc30a2, Nemp2, Ccdc77, Klhl8, Frem2, Actn3, Ccdc14, Ldhb, Mtif2, Esrp1, Smc1b, Pecam1, Lpin1, Dleu7, Ddit3, Lrrc31, Noxred1, Klf15, Senp8, Stoml1, Thnsl1, Tafa4,
Tnnt1, Napepld, Mlh3, Xylb, Rps6kl1, Lrrc8d

Down-regulated or lower (273):
Itga5, Has2, Tnc, Tnfrsf11b, Igfbp3, Lims2, Ccn1, Il6, Cavin3, Pappa, Sox17, Lactb, Ehbp1l1, Prss23, Plcxd2, Plaur, Il11, Fas, Rcan1, Nrp1, Lcn2, Itga8, Tsku, Lbh, Atp8b1,
Gask1b, Plxdc2, Tgfb3, Cpa6, H2bc4, Pdlim4, Rspo3, Uap1, Msrb3, Fmn1, P4ha3, Grem2, Tgm1, Itgb8, Ntf3, Ier3, Amn, Islr, Lurap1l, SAA3P, Dnajb4, Sertad1, Zfp36, Fgl2, Flt1,
Ogn, Avpr1a, Csrp1, Adamtsl1, Plau, Smpdl3a, Nexn, Noct, Agtr1a, Asb5, Serpinb2, Thbs1, Tgfb2, Sphk1, Fos, Tgfb1i1, Edn1, Cspg4, S100g, Rassf6, Olr1, Hbegf, Nr4a1, Kctd10, Prr5,
Casp4, Ankrd1, Nppb, Itpripl2, Serping1, Ldlr, Cnn1, Ccdc80, Esm1, Nipal1, Fhl2, Ifi211, Rbp1, Mfap5, Fabp7, Snai3, Srf, Bdnf, Smim3, Id3, Cdc42ep3, Cnn2, Mylk, Myc, Mfsd2a,
Vcam1, Nuak1, Shroom4, Zswim6, Slc2a10, Foxd3, Abi3bp, Rgs16, Hspa1b, Adamts6, Amotl2, Ltbp3, Dusp5, Pamr1, Slco4a1, Myo1c, Cxcl10, Aspa, Pdlim5, Tnmd, Nuak2, Kif26b, Npas4, Sfn, Krt18,
Bmpr1b, Id1, Nedd9, Cryab, Pth1r, Epha3, Junb, Ism1, Pdgfrl, Lama1, Srgn, Cubn, Msc, Ch25h, Vasn, Mtcl3, Ifih1, Col8a2, Hdac9, Egr3, Igf1, Foxs1, Sfrp4, Cited1, Kctd12,
Tfec, F3, Ptchd4, Pwwp3b, Tll1, Snx7, Fst, Bag2, Pou4f2, Myl9, Krt8, Dancr, Vnn1, Irag1, Enpp1, Timp3, Gpr176, Bmper, Bcl10, Nab2, Mfap4, Ccn4, Acta2, Adgrg2, Maff,
Shc4, Sod3, C1qtnf3, Mef2c, Nts, Cd200, Foxc2, Prkd1, Mgll, F2r, Fxyd1, Sema7a, Lhfpl6, Lmcd1, Coq10b, Tnfrsf12a, Ltbp2, Ereg, Lmod1, Grem1, Itgbl1, Dpt, Trim47, Gpm6b, Trim16,
Pmepa1, Samd4, Snai1, Rgcc, Vcl, Chst7, Plscr2, Rhbdf1, Crim1, Ptgs2, Hs3st1, Ccdc68, Fat4, Crispld2, Spry4, Rhoj, Kctd11, GVINP1, Maob, Egr1, Pi15, Glrx, Bmp4, Eva1a, Svep1,
Mob3a, Mir22hg, Mgp, Gjb2, Nefm, Hp, Vgll3, Hnmt, Sdc4, Timp1, Rgs4, Fgfbp1, Magea3, Lif, Cavin4, Tnfsf11, Syde1, Inhba, Tagln, Phlda1, Clu, Cxcl14, Brinp1, Tfpi2, Il1rn,
Aspn, Egfl6, Ccn2, C2, Plekhg2, Serpine1, Ccn3, Rasl11a, Gbp2, Snord47, Ccl20, Prnp, Clcf1, Errfi1, Rnf128, Egr2, Plekhf1, Ghr, Rnd1, Nes, Chsy3, Phldb2, Actg2

Set: GTF2I KO MOUSE GSE48790 CREEDSID GENE 1452
Study: GSE48790
